Gene list: Norepinephrine (hydrochloride)_RKO
Species: Homo sapiens
Database: Harmonizome dataset Tahoe Therapeutics Tahoe 100M Perturbation Atlas
Description: Norepinephrine (hydrochloride) perturbation in RKO cell line (Tahoe Therapeutics)
Set type: drug perturbation
Association: gene-drug perturbation associations by differential expression of gene following drug perturbation
Measurement: gene expression by RNA-seq

Increased expression (100):
MT2A FRMD6 ABL2 HNRNPA2B1 EXT1 ZEB1 PABPC1 AGO2 MCTP1 C2CD2 SGMS2 RASA2 SMYD3 UBR5 CAPRIN2 FMNL2 SMURF2 RIGI RAD51B SP100 PHC2 FRMD4A HDAC9 JMJD1C PITPNC1
NAV2 TOP1 RCOR1 NPM1 INTS6 EIF2AK2 UPP1 PTMA ENTPD7 AHNAK HIVEP2 PARP14 GFPT2 APP SMC4 CORO1C STC1 IFI16 ANXA5 ATAD2 SPRED2 EFNB2 YWHAZ NAP1L1 EMP1
RUNX1 STAT1 ARIH1 ZFAND3 TRPM7 RAD21 BIRC2 PTK2 PARD3 ATP13A3 EIF4G3 RERE RPLP0 ABL1 JUN RRM2 DSCAM SLC4A7 EIF4A1 DEK RBFOX2 SIPA1L1 ARID4B RPS6KA3 KPNB1
CCNY RAB7A CUX1 ZC3HAV1 SYNE2 EZH2 RICTOR TRIO PTPN1 WWOX ASAP1 ADTRP MTDH PUM1 KPNA4 DIAPH3 PDE4D UBE3C VMP1 TPT1 CALM1 DNAJC5 STK4 PPP6R3 ROCK2

Decreased expression (100):
- EEF2 (eukaryotic translation elongation factor 2)
- GAPDH (glyceraldehyde-3-phosphate dehydrogenase)
- POTEF (POTE ankyrin domain family member F)
- RPS6 (ribosomal protein S6)
- RPLP1 (ribosomal protein lateral stalk subunit P1)
- HSPA5 (heat shock protein family A (Hsp70) member 5)
- PDIA3 (protein disulfide isomerase family A member 3)
- P4HB (prolyl 4-hydroxylase subunit beta)
- LOC112694756 (uncharaterized LOC112694756)
- DLC1 (DLC1 Rho GTPase activating protein)
- RPL35A (ribosomal protein L35a)
- RPL35 (ribosomal protein L35)
- PKM (pyruvate kinase M1/2)
- EEF1G (eukaryotic translation elongation factor 1 gamma)
- RPL34 (ribosomal protein L34)
- HMGA1 (high mobility group AT-hook 1)
- GOLGA4 (golgin A4)
- RPS2 (ribosomal protein S2)
- RPS19 (ribosomal protein S19)
- RPL8 (ribosomal protein L8)
- RPS21 (ribosomal protein S21)
- RPL28 (ribosomal protein L28)
- ITGB1 (integrin subunit beta 1)
- PCNX4 (pecanex 4)
- SLC38A2 (solute carrier family 38 member 2)
- RPL19 (ribosomal protein L19)
- RPS27 (ribosomal protein S27)
- UAP1 (UDP-N-acetylglucosamine pyrophosphorylase 1)
- HSP90AB1 (heat shock protein 90 alpha family class B member 1)
- RPL12 (ribosomal protein L12)
- RPL23 (ribosomal protein L23)
- BAZ2A (bromodomain adjacent to zinc finger domain 2A)
- EGR1 (early growth response 1)
- RPL17-C18orf32 (RPL17-C18orf32 readthrough)
- RB1CC1 (RB1 inducible coiled-coil 1)
- TRAM1 (translocation associated membrane protein 1)
- TMSB10 (thymosin beta 10)
- RPS29 (ribosomal protein S29)
- S100A2 (S100 calcium binding protein A2)
- HLA-A (major histocompatibility complex, class I, A)
- ARPC2 (actin related protein 2/3 complex subunit 2)
- FLNA (filamin A)
- ADAMTS6 (ADAM metallopeptidase with thrombospondin type 1 motif 6)
- RPLP2 (ribosomal protein lateral stalk subunit P2)
- RPL30 (ribosomal protein L30)
- CCT3 (chaperonin containing TCP1 subunit 3)
- EEF1A1 (eukaryotic translation elongation factor 1 alpha 1)
- RPL37 (ribosomal protein L37)
- MAP1LC3B (microtubule associated protein 1 light chain 3 beta)
- RPL37A (ribosomal protein L37a)
- RPL21 (ribosomal protein L21)
- RAB3GAP1 (RAB3 GTPase activating protein catalytic subunit 1)
- CCDC50 (coiled-coil domain containing 50)
- PHLDA1 (pleckstrin homology like domain family A member 1)
- TTR (transthyretin)
- RPS23 (ribosomal protein S23)
- PTEN (phosphatase and tensin homolog)
- MDM2 (MDM2 proto-oncogene)
- RNF11 (ring finger protein 11)
- RPS26 (ribosomal protein S26)
- MYC (MYC proto-oncogene, bHLH transcription factor)
- TOR1AIP2 (torsin 1A interacting protein 2)
- CALD1 (caldesmon 1)
- PHF3 (PHD finger protein 3)
- COG5 (component of oligomeric golgi complex 5)
- RPL9 (ribosomal protein L9)
- SRRM2 (serine/arginine repetitive matrix 2)
- RPL7A (ribosomal protein L7a)
- N4BP2L2 (NEDD4 binding protein 2 like 2)
- TMF1 (TATA element modulatory factor 1)
- MATR3 (matrin 3)
- FAM91A1 (family with sequence similarity 91 member A1)
- ARHGAP29 (Rho GTPase activating protein 29)
- ZNF37A (zinc finger protein 37A)
- ATN1 (atrophin 1)
- LDHB (lactate dehydrogenase B)
- TMEM165 (transmembrane protein 165)
- RPL10A (ribosomal protein L10a)
- PAIP2 (poly(A) binding protein interacting protein 2)
- ATP5F1B (ATP synthase F1 subunit beta)
- PIAS2 (protein inhibitor of activated STAT 2)
- KDM7A (lysine demethylase 7A)
- DDX24 (DEAD-box helicase 24)
- NAA50 (N-alpha-acetyltransferase 50, NatE catalytic subunit)
- PPP2R2A (protein phosphatase 2 regulatory subunit Balpha)
- GUK1 (guanylate kinase 1)
- RPL3 (ribosomal protein L3)
- PGAM4 (phosphoglycerate mutase family member 4)
- SEC62 (SEC62 preprotein translocation factor)
- ETNK1 (ethanolamine kinase 1)
- SEC24D (SEC24 homolog D, COPII component)
- CALR (calreticulin)
- HNRNPK (heterogeneous nuclear ribonucleoprotein K)
- SLC41A1 (solute carrier family 41 member 1)
- EPHA2 (EPH receptor A2)
- CIZ1 (CDKN1A interacting zinc finger protein 1)
- TXNRD1 (thioredoxin reductase 1)
- BLTP1 (bridge-like lipid transfer protein family member 1)
- FOSL1 (FOS like 1, AP-1 transcription factor subunit)
- GART (phosphoribosylglycinamide formyltransferase, phosphoribosylglycinamide synthetase, phosphoribosylaminoimidazole synthetase)
